CPC008 HT29 6H-BRD-K66634822-10.0
Homo sapiens, Enrichr library LINCS L1000 Chem Pert

Set type: genes differentially expressed after treatment with a drug or compound
Resource: https://clue.io/

Up-regulated or higher (8):
ADSS2, ATP8B2, CACNG5, CCHCR1, GOLGA1, HADHA, NABP1, NFIB

Down-regulated or lower (5):
- ADSL (adenylosuccinate lyase)
- ALG12 (ALG12 alpha-1,6-mannosyltransferase)
- COQ8A (coenzyme Q8A)
- SNHG20 (small nucleolar RNA host gene 20)
- TRIB3 (tribbles pseudokinase 3)
